Silenced gene: PTBP1
Species: Homo sapiens
Database: CM4AI KOLF21J CRISPRi Gene Perturbation Atlas, Harmonizome

Up-regulated genes (266):
ERFE, DYNAP, AASS, ADGRG1, FAM20C, STX12, CNGB3, GLIPR1L1, HMX1, SH2D6, SPAG4, AKAP12, TSSK4, ARL5C, LATS2, ANKRD23, GNRHR, AVIL, CSF1, WNT4, GP1BB, COX8C, ST3GAL6, DUSP18, PDE12,
ADI1, TBX1, ADAMTS7, MYOCOS, SNRNP70, CLEC19A, CST1, PNPLA1, TMEM74B, KCNJ9, MILR1, PIWIL1, EDC4, OXSM, C9orf152, FNDC5, SMIM35, UBIAD1, TTBK1, HGFAC, DUSP10, TMEM236, ALOX15B, ADIRF, RXRG,
CFB, ISM2, AIFM3, FHIP1B, MISP, PLA2G5, PRSS36, LINGO1, AXIN2, MUC22, SLC16A9, FRMPD1, GPR35, DMBX1, CINP, TAS1R1, CDH5, GLYATL3, UGT1A7, TRIM29, REP15, C2CD2L, MOGAT3, TSEN2, DEFB134,
ALDH1A2, MEIG1, CDC20B, PCDHA2, SPATA9, HPX, ART4, KIAA0319L, IRGM, ARR3, ACE2, DUOXA1, OR4N2, CDKN2A, A1CF, PTBP2, LRRC32, MAEL, MCF2L2, BPIFB2, GFAP, FBLN5, RAB3IP, HMGCS2, KCNS1,
TMEM160, MYL7, DSCAML1, PRRT1B, ICA1L, SGCG, VMO1, ANXA8, IMPA1, USH1G, RGCC, BTG4, CPLX3, CNTF, RNF25, HES7, C16orf95, CD177, C5orf58, GIT1, ZNF492, H3-5, EGFR, CYB5D2, RBAK,
ATOH7, APLF, APOBEC3A, HHIPL2, TG, KCNE4, HRCT1, AKR7A3, S100G, VWA7, RNFT2, RUNX3, HAO2, OR2J2, RANBP3L, OR56A1, AQP6, CD300LG, STIM1, BRME1, SLC2A5, CAPS2, ANXA10, MEP1B, ATP13A5,
NPAP1, AIRE, LITAFD, CFAP65, TPH1, LCN2, RNF2, GDNF, LRRC55, GUCA1B, GAPDHS, SCN7A, DYNC1I1, TBC1D28, SERPINB7, SPINT3, OR9H1, HMBOX1, DHH, STAB1, PSMD6, IFT52, TMEM270, ITGAM, ZNF611,
GPAT2, CRB1, GUCY2F, CSRP3, AKR1B15, IGFL2, CACNA1I, CYC1, RECQL, SGCA, CLDN22, ATXN1L, SLC17A8, NXPE1, CST9, ARHGAP40, TMEM187, PARK7, CST7, AKNAD1, WDR12, EPO, ADAMTSL5, AWAT1, GPR61,
PTPN20, EFCAB9, GLRA3, ISLR2, MAS1, SHROOM2, SOWAHB, TMEM52B, MPP4, XCL1, CD27, OR2A42, ALX4, GJB3, HAGH, THPO, GALNT9, TFEC, RASA4, RNPS1, LIPH, LOC122526780, RAD21L1, CSNK2B, SOST,
KCNK7, HLF, GPR19, AOC3, SLC6A13, ADPRH, HSD17B13, CCDC78, ADHFE1, HNF1B, RNF223, CD19, WNT16, ASCL1, LAMP5, HAPLN2, DAND5, OR8G5, SERPINB2, MSANTD5, OTOF, CYSRT1, DDX19B, SLC17A1, EEF1AKMT1,
TRIM72, MAGEA2, HNF4A, FGF6, POSTN, STX11, OR10G3, ZRANB1, ACSM1, SEZ6L, ADH1A, MBD3, EXOG, CST11, C3AR1, ATP8B4
